GSE149075_3_v_0_foxa2_mouse
Mus musculus (genes given as human orthologs), Harmonizome dataset RummaGEO Gene Perturbation Signatures

rna seq wt gw4064 liver age 8 12 weeks vs rna seq foxa2 ko gw3965 liver age 8 12 weeks (RummaGEO, )

Study: GSE149075
Link: https://rummageo.com/term-search?q=GSE149075
Set type: gene perturbation
Association: gene-gene perturbation associations by differential expression of genes across RNA-seq samples from NCBI GEO
Measurement: gene expression by RNA-seq

Increased expression (219):
AACS, ABCA1, ABCB10, ABCG1, ACSL4, ACSM3, ACSS3, ADAM11, ADCY6, ADCYAP1, ADD3, ADGRG2, ADIPOR2, ALKBH5, AMIGO2, ANKRD33B, ANP32A, AOPEP, APOA4, APOC3, AQP11, ARHGAP35, ARHGAP42, ARHGEF16, ARL6IP1,
ATP5MC2, BANP, BCL6B, BMP10, BMP5, BNIP3, BRIP1, CCBE1, CCDC152, CCDC157, CEBPA, CENPW, CFLAR, CHLSN, CHP1, CLEC4G, CLMN, CREBL2, CRYBG2, CRYGN, CSRP3, CYP19A1, CYP39A1, CYP7A1, CYP8B1,
DCUN1D3, DDI2, DERL3, DGAT2, DHRS7, DIPK2A, DLEC1, DMAC2, DNAJB1, DNASE1L3, DPY19L1, DYNLL2, E2F8, EDNRB, EFNA1, EHD3, ETFBKMT, FADS2, FAM174B, FAM81A, FAS, FBXO31, FGF1, FGGY, FRRS1,
GAL3ST1, GATM, GCC1, GCK, GDF10, GIMAP4, GJA4, GPR146, GPT2, GREM2, GRIP2, H2AC19, HBS1L, HCN4, HDDC3, HEBP2, HERPUD1, HIKESHI, HIP1R, HIVEP1, HIVEP2, HNF4A, HSD17B11, HSPA1A, HYAL1,
IL6ST, IRF5, ISOC2, ITCH, JAM2, KIT, KLF10, KLF15, KRT20, LENG9, LIMA1, LPCAT3, LRAT, MAP3K13, MARCHF8, MCL1, MIA3, MICALL2, MKNK2, MLXIPL, MPP4, MPPED2, MSRB3, MTSS1, NADK2,
NCOA3, NHERF2, NPHS1, NRN1, NRP2, NUDT12, P2RY1, P4HA1, PAOX, PAQR7, PARD3, PCP4L1, PDIA3, PDK2, PERP, PEX6, PHAF1, PHF8, PIK3R1, PKLR, PLEKHG3, PLXNC1, PPP1R14A, PPP1R15B, PPP1R3B,
PPP2R5A, PSMB8, PTP4A1, PTP4A2, RAMP2, RAPGEF5, RARG, RCN1, REPS2, RERG, RGN, RIPK1, RNASEH2A, RPL11, RPL17, RPL31, RPL35, RPL5, RPS15A, RPS23, RXRA, S100A10, SARAF, SEC61G, SELENOK,
SEMA4G, SH3BGRL, SIK3, SLA2, SLC12A7, SLC1A2, SLC22A3, SLC25A42, SLC25A51, SLC31A1, SLC36A4, SLC5A3, SMARCA2, SMCR8, SNTB1, SNX22, SP8, STAT2, TES, THBD, TK1, TLCD1, TMEM135, TMEM229A, TMEM254,
TNFRSF1B, TOM1L2, TPBGL, TPPP, TRIB1, TRIB2, TSPAN7, TTC39C, TTC7A, TUG1, UGT3A1, ULK4, UPP2, USP50, VNN1, WNT9B, XYLB, ZAN, ZNF473

Decreased expression (200):
AASS, ABCA2, ABCB11, ACMSD, ACOT6, ADAMTS7, ADH4, ADNP, AJUBA, AK4, ALAS2, ALDH1B1, ALPL, AMACR, AMDHD1, AMPD1, AOX1, ARFGEF2, ARHGAP18, ASNS, ASS1, B4GALNT1, BAIAP2, BCOR, C11orf24,
CAMK2G, CAPN10, CBR1, CCDC122, CCDC125, CDCP1, CELSR1, CHD1L, CHIC1, CHURC1, CLDN1, CLIC3, CNOT6, COL26A1, CREG1, CRIP2, CRLS1, CTH, CXADR, CYP2U1, CYP4X1, DMXL2, DNAJC30, DNMT3B, DTX4,
DUS1L, EFNA5, ELOVL2, ELOVL3, ENHO, EPHA1, EPHB2, EPHX1, EPPK1, EPS8L2, ETNK2, ETNPPL, EXOSC8, EXT1, FAAP100, FAM181B, FGD4, FGFR2, FMO2, FMO5, FNDC3B, FOXA2, FOXN2, FYB2, GBF1,
GCH1, GCLC, GCLM, GLCE, GLDC, GRAMD1C, GRAMD4, GRN, GSR, HACD2, HAL, HERC3, HGSNAT, HSD17B6, HSF2, HTATIP2, IKBKG, INSIG2, IQSEC1, IRAK1BP1, KDM2B, KRABD3, LACC1, LAMTOR1, LARS2,
LCN12, LHX6, LMO4, LNX2, LRATD2, LYST, MAB21L3, MMP14, MPPE1, MRAP, MYC, MYO1C, NET1, NOSTRIN, NR1I2, NUDT19, NUP210, OR9A2, OTUD1, PABIR1, PAXX, PEMT, PEX19, PLCL2, POU5F2,
PPFIBP2, PPP1R3C, PRLR, PRPF19, PRRG1, PSMA1, PTGDS, PTPN22, QNG1, RAB11FIP4, RAB32, RAPGEF4, RASL11B, REN, RFX5, RHBDL2, RHPN2, RNASE12, RNF11, ROR1, SCAI, SCO2, SEC16B, SEC24D, SELENOI,
SERPINC1, SETD4, SFXN4, SH3BP2, SHPK, SHROOM1, SIK1, SLC15A1, SLC17A4, SLC1A4, SLC25A15, SLC30A10, SLC41A2, SLC51B, SLC6A13, SLC6A6, SMAD3, SQSTM1, ST3GAL1, STEAP3, SULF2, SUOX, TBCK, TCF7L2, TFF1,
THOC5, TLCD4, TM6SF2, TMEFF2, TMEM141, TMEM179, TMEM184C, TMEM63A, TMEM98, TRIO, TRRAP, TTPA, TTYH1, TUBB2A, TUBGCP5, TYSND1, VTCN1, WSCD2, XK, ZAP70, ZBTB37, ZNF281, ZNF385A, ZNF385B, ZNF512B
